Set: LJP005 SKBR3 3H-radicicol-0.12
Species: Homo sapiens
Database: Enrichr library LINCS L1000 Chem Pert
Set type: genes differentially expressed after treatment with a drug or compound
Resource: https://clue.io/

Up-regulated or higher (41):
- ADM (adrenomedullin)
- AKR1C1 (aldo-keto reductase family 1 member C1)
- ALDH2 (aldehyde dehydrogenase 2 family member)
- APBB2 (amyloid beta precursor protein binding family B member 2)
- ASMTL (acetylserotonin O-methyltransferase like)
- AUTS2 (activator of transcription and developmental regulator AUTS2)
- CACYBP (calcyclin binding protein)
- CASP7 (caspase 7)
- CAST (calpastatin)
- CHMP6 (charged multivesicular body protein 6)
- COL5A1 (collagen type V alpha 1 chain)
- DAPK1 (death associated protein kinase 1)
- DDIT4 (DNA damage inducible transcript 4)
- DNAJB1 (DnaJ heat shock protein family (Hsp40) member B1)
- EIF5A (eukaryotic translation initiation factor 5A)
- ETNPPL (ethanolamine-phosphate phospho-lyase)
- FGFR3 (fibroblast growth factor receptor 3)
- FOLR1 (folate receptor alpha)
- HILPDA (hypoxia inducible lipid droplet associated)
- HMOX1 (heme oxygenase 1)
- HOPX (HOP homeobox)
- HSP90AA1 (heat shock protein 90 alpha family class A member 1)
- HSPA1A (heat shock protein family A (Hsp70) member 1A)
- HSPA6 (heat shock protein family A (Hsp70) member 6)
- HSPB1 (heat shock protein family B (small) member 1)
- HSPD1 (heat shock protein family D (Hsp60) member 1)
- HSPH1 (heat shock protein family H (Hsp110) member 1)
- JUN (Jun proto-oncogene, AP-1 transcription factor subunit)
- LAPTM4B (lysosomal protein transmembrane 4 beta)
- MAFB (MAF bZIP transcription factor B)
- MSLN (mesothelin)
- MTUS1 (microtubule associated scaffold protein 1)
- PDGFRL (platelet derived growth factor receptor like)
- PGGHG (protein-glucosylgalactosylhydroxylysine glucosidase)
- PLIN2 (perilipin 2)
- RETREG1 (reticulophagy regulator 1)
- RHOB (ras homolog family member B)
- SLC5A3 (solute carrier family 5 member 3)
- UCHL1 (ubiquitin C-terminal hydrolase L1)
- XIST (X inactive specific transcript)
- ZW10 (zw10 kinetochore protein)

Down-regulated or lower (69):
ACTG2, ADAMDEC1, ADAMTS1, ADH1B, ALDH1A3, AMIGO2, ANXA3, APOD, AREG, BASP1, C7, CCL18, CCL8, CCND2, CD48, CHAC1, CHRDL1, CLCA4, COL4A5, COL4A6, CORO1A, CXCL11, EXOSC4, F3, FABP4,
FAS, GABRP, HDAC9, HEPH, HES1, HGF, ID2, IDI1, IER3, KCNMA1, KRT20, KRT23, KRT6B, KRT81, LTF, MGP, MRPS2, MSMO1, MYB, MYLK, NAV3, NIBAN1, NPY1R, PDLIM1, PLAT,
PLN, PRKAR2B, PTGDS, PTN, RARRES1, RGS13, S100A14, S100A7, S100A9, SERPINB5, SERPINE2, SFRP1, SRPX, SYNM, TFF1, TIPARP, TPSAB1, TPSB2, TSPAN8
